# GABRA5 knockdown 96h HEPG2

Organism: Homo sapiens
Source: Enrichr library L1000 Kinase and GPCR Perturbations
Set type: genes differentially expressed after knockdown, knockout, mutation or overexpression of the named gene
Resource: https://clue.io/

Up-regulated or higher (300):
ACADM, ACADSB, ACAP1, ACKR5, ACSM1, ACTA2, ADAM2, AGAP2, AKAP4, ALAD, ANGEL2, ANKRD17, ANKRD40CL, ANKRD55, APEH, ARMC1, ARMCX4, ATAD5, ATXN10, ATXN2, ATXN7L3B, BBS7, CACNB4, CADPS, CARD9,
CCIN, CCT6B, CCZ1B, CD180, CDX2, CEACAM4, CEMP1, CERNA1, CERS6, CHAT, CNTRL, COA7, COPS8, COQ9, CPSF1, CPT2, CSDC2, CST4, CUL4A, DBH, DCAF6, DCUN1D2, DELEC1, DENND4B, DFFB,
DHODH, DHX32, DLX5, DNAH2, DOCK3, DR1, DRD1, DTNB, EDN2, EFNB1, EIF2AK2, ELOVL5, ENPP4, EPN3, EPPK1, ERI2, ETV6, EVI5, EXOSC2, EXTL1, FAM149B1, FAM168B, FBXL4, FBXL6, FBXL8,
FLAD1, FOS, FXYD7, GABRR2, GALNT8, GATB, GDF15, GFRA3, GHR, GNAI1, GOLGA1, GOLGA8A, GOLGA8B, GPATCH4, GRM8, H2AC4, HABP4, HCRTR1, HES2, HIPK2, HNRNPA3P1, HOXA5, HOXA7, HOXD1, HPS4,
HRC, HS2ST1, HSPA12A, IBA57, IBTK, IDI2-AS1, IFNA8, IL3RA, IMPG2, INPP4A, INPP4B, INTS7, ITGBL1, KAT8, KBTBD4, KCNJ14, KCNK13, KCNMB3, KLF3, KLHL26, KNOP1, LDHAL6B, LEPR, LINC00342, LINC01963,
LOC100130354, LOC100131532, LOC100287590, LPCAT3, LRAT, LSM12, LTA, LTB4R, LYRM2, MAP4K3, MAPK4, MAST3, MC2R, MED14, MED28, MICAL2, MIR622, MIS12, MRM2, MRPL16, MRPL3, MRPL44, MRPL58, MRPS12, MRPS18C,
MSX2, MTOR, MTSS2, MYH6, MYL7, MYT1L, N4BP1, NACC2, NCAN, NEK1, NFKBIL1, NGF, NGLY1, NIF3L1, NOP16, NR2F1, NTRK2, NUDT3, NUP62, OCRL, OGFOD1, OR1F2P, OR2W1, OR7E19P, OR7E87P,
PATZ1, PCBD1, PCNP, PDCD2, PDE12, PDE6B, PEX16, PFKFB2, PHF20, PIM2, PIP5K1C, PLAC4, PLD3, POF1B, PPIL6, PPP1R14D, PRR5L, PSMD5, PTGS2, PTK7, PTTG2, PYROXD1, RAB6A, RABEP1, RACK1,
RANBP2, RBBP9, RBM22, RBM39, RBM4B, RBMS3, RBMY2FP, RCBTB1, RNF138, RPF1, RPP14, RPRD1A, RUNX1, RYK, SARDH, SASH3, SCN1A, SDK2, SENP5, SERHL2, SFRP5, SIKE1, SLC12A5, SLC13A4, SLC1A3,
SLC25A12, SLC25A31, SLC6A5, SLC7A4, SMG7-AS1, SMUG1, SNHG20, SPATA1, SPECC1L, SPICE1, SRI, ST8SIA5, STEEP1, STIM1, SUCLG2, SUPT7L, TAF4, TAF5L, TAOK2, TASL, TBC1D22B, TCF3, TCOF1, TCP11L1, TEF,
TEX12, THAP1, THEM6, THPO, TIMM50, TK2, TMEM254, TMPRSS5, TNFSF11, TNFSF15, TNP2, TNS4, TOMM40, TOR3A, TRMT1L, TRPM1, TRPM6, TSHZ2, TSPOAP1, TTBK2, TTLL3, TULP1, TXLNG, UBTF, UCP1,
UGDH, UGGT2, UTP25, VDAC1, VPS28, WHRN, WNT11, WTAP, ZBTB7A, ZFP2, ZFP30, ZNF16, ZNF175, ZNF281, ZNF302, ZNF407, ZNF460, ZNF484, ZNF500, ZNF550, ZNF613, ZNF771, ZNF79, ZNF813, ZNF814

Down-regulated or lower (300):
AKT1, HIGD1B, PGS1, KPNA3, STK25, SOCS3, TNNT2, FLRT1, SLC19A1, PPP6R1, SGSH, PLD2, RIPOR1, PPIB, POR, UBXN4, ITGAE, SP2, CX3CL1, ZNF767P, UBE2O, GCN1, KRT76, PSME1, SNRPA1,
PGPEP1, ANXA10, RHBDD3, FAM174B, ZFAND3, ENOSF1, DUX1, COX8A, FAM66D, ZBP1, UFD1, SUN1, NEDD8, ABCC2, GPKOW, ANKMY1, ATP2B4, NSUN5, LOC100131510, KLK8, ULK4, PEAK1, SCTR, HNRNPA1, DLEC1,
TWSG1, EXOC2, GPD1, POFUT2, PSMD2, PGR, CENPA, IL10RB, LMAN2, HMGB3P1, RAB27A, TBX19, PMF1, C10orf95, TFE3, SFTPA2, DTX2P1-UPK3BP1-PMS2P11, KLK7, RPS3, LINC01565, ECE2, P3H1, TINF2, TNR, THOC1,
OLR1, RAN, CSTF1, ANXA13, CLDN9, ZNF41, NDUFS7, DNAJB12, MORC1, CSE1L, TRGV5, RPN1, CIC, ARVCF, EPCAM, STOML1, GJC2, FCN1, SOX15, FOXRED2, RPS12, QTGAL, VWA7, AQP2, NT5DC2,
AGTR2, METRN, MYCNOS, RBM5, ANKS1B, CD1A, FAM186A, AGER, CDS1, VBP1, RCAN3, SCGB1D2, TBC1D17, CD2BP2, CYB561D2, RHOBTB1, H2BC3, EPS15L1, LIMD1, SCFD1, SMO, HERC6, CRTC1, POU6F1, SERPING1,
POLR2J, FAAP100, CTDP1, CASR, HUS1, SLIT1, CERT1, H4C2, SEMA4F, NUBP2, ZNF8, IL4, TBX4, FURIN, OR12D2, PFN1, TAX1BP1, PKP3, FKBP6, PRSS1, HCG4, SCNN1G, NUDT7, CFAP45, MADCAM1,
CAMK2G, ELOVL1, LAMA1, IP6K1, HIP1R, MED8, GCNT2, PCDHGB5, PANK4, MTNR1B, ALS2CL, ATP4A, TRDMT1, TIAL1, VWA1, GJB3, DENND2A, FAM184A, ATAT1, FXYD5, ADH7, MKI67, UCKL1, MYBPC3, KCNC3,
TMEM248, BSN, CFAP410, PITX1, DLGAP1, ADAMTS9, IMPA2, GPR37, TUBA1B, MPPED1, RAPSN, ANKHD1, PXMP2, CSNK1E, RPL37, DUSP8, HIC1, NOC4L, PPP2R2D, GGT1, MAP3K13, RPL3L, SEMA7A, ADCY1, ACP5,
EGLN2, TUBB2A, GGTLC2, ARFGAP1, SEC24C, ATP2A2, GRM4, NKX2-2, ARR3, SRF, CFAP70, CMTR1, HERC4, ABHD17A, CELF3, ARHGEF5, KSR1, LOC339290, SPOCK2, GAPDH, IST1, SACK1E, SIRT7, SACM1L, KPNA4,
TRAC, KLF12, NOS1, LGI2, LMAN1L, FUT4, FPR2, GPN1, POLR3B, URM1, IRF3, TARBP2, TMEM238L, GOLGA4, SLC30A5, GPR162, GTF2E2, SLC1A6, PDE6G, FASTK, ADIPOR1, CDC25A, PPIA, ASL, BAG6,
TLR6, KRT19P2, PARP3, RNF24, GPR31, SHBG, ARF3, ANTKMT, SAMD9, CPN2, POLR2B, NSUN5P2, HPSE2, TAPBP, SH2D2A, GFRA1, CDH15, SKAP2, PSD4, IFT56, CLK3, CSPG4, IKBKG, CAPRIN2, LCAT,
CCDC82, SLC25A42, IRF1, PTPN1, CAPN10, RAD51C, PTH1R, DNAJC22, PIAS1, PDE4D, SFT2D2, MTMR8, AP5Z1, PSMB6, HCFC1, UTP18, NCAPG2, SETBP1, AADAC, TMBIM4, CEP170B, MAP2K5, HNF1B, HINFP, ELAVL2
